Organism: Homo sapiens
Source: Harmonizome dataset NIBR DRUG-seq U2OS MoA Box Gene Expression Profiles
Set type: drug perturbation
Association: gene-drug perturbation associations by differential expression of gene following drug perturbation
Measurement: gene expression by RNA-seq

Increased expression (8):
LSM7, FAU, DDTL, PFDN5, RPS27A, C12orf57, UQCRQ, RPL26

Decreased expression (1):
- PMEPA1 (prostate transmembrane protein, androgen induced 1)

Set: BB-40-DA70_0.1uM
Dose=0.1uM, (3R)-3-[6-(2,5-difluoro-4-methylphenyl)pyridazin-3-yl]oxy-1-azabicyclo[2.2.2]octane targeting CHRNA7 (Novartis, 50939026)
Link: https://pubchem.ncbi.nlm.nih.gov/compound/50939026
